MCF7 AICAR 10NM 24H
Homo sapiens, Enrichr library Sciplex Drug Perturbation Signatures 2025

Set type: genes differentially expressed after treatment with a drug or compound
Resource: https://jaspar.elixir.no/

Up-regulated or higher (496):
ST8SIA4, PLEKHM2, MPP2, MAP4, ENPP1, SLC52A2, LRP8, ATP2C1, PIP5K1A, DAG1, SHISA9, ADCY1, MKI67, KDELR1, STK39, RNF213, HUWE1, ADGRV1, CCNY, SREBF2, IMMP2L, PRRC2C, SQLE, BMPR2, EIF4G3,
GREB1, F11R, HS6ST3, ENTREP1, KRT10, FNDC3B, PTPN21, PCYOX1, RERG, MLEC, TUFM, PSMD14, CCDC18, HLA-E, EIF4G1, CFDP1, ALCAM, SMG6, AMZ1, NUCB2, CNIH1, PHTF2, TANGO6, ATXN3, CEP85,
SAE1, RBL2, SEC63, INPP4B, FAM91A1, AP1B1, VPS13B, MALRD1, PIGU, DENND4C, BMP7, CKAP4, TMEM41A, TMPRSS4, LRIF1, THUMPD1, CLIP1, CREB1, RPL3, NEBL, ADIPOR2, LMX1B, CASP8AP2, CALR, WDR73,
AHNAK, RHPN2, LARS2, IGSF1, ARSD, SETD2, DIAPH1, PABPC1, GGPS1, ANKS1B, MYB, BMPR1A, SH3GLB2, GOLGB1, SIL1, UTRN, KDELR2, MCC, TGOLN2, VEZF1, H2AZ2, CEP15, ADAMTS19, KAZN, MCM4,
SATB2, ETF1, VPS45, ATXN7, SCUBE2, HNRNPL, EVL, RIC1, PTBP1, TBCK, SRSF4, LTAP1, BRD3, NAP1L1, KATNIP, INVS, CYB5R3, RPS3, FANCI, MED27, EMB, ELMOD3, NOTCH2, TPT1, FBXL18,
RPSA, MED13, ATP11B, ELAPOR1, MGME1, CTSD, DAAM1, BIRC6, TPD52L1, KMT2C, RDX, EPS15L1, SSH2, BRIP1, PRR14L, ENSA, NLN, CST3, TP53BP1, RPL21, COX4I1, TRIM4, HERC4, TMEM238, MAP3K7,
BTBD7, CNPY2, APBB2, HEATR1, EFHC1, ERC1, TMEM64, PTPRS, NPM1, BMPR1B, SMARCC1, NRCAM, EIF4B, MGAT5, TTL, TMBIM6, RSL24D1, TFF1, ADCY8, BCAP31, CLTC, LUC7L3, VANGL1, NRP1, ESYT2,
SUSD6, AGO2, JTB, TANK, EIF2AK1, COMMD10, NRIP1, SENP5, SETD3, INSIG1, SECISBP2, TRAPPC9, JAK1, SSBP2, SPAG9, SCD, GAREM1, SCRN1, IP6K1, BRAF, SMYD3, COX8A, RPS21, GK5, FTL,
N4BP2, NEMF, ATP1A4, PRIM2, BLM, GPC6, FAM234A, THSD4, HECTD1, CDH18, NEO1, SPTBN1, ODF2, SZRD1, CBFA2T3, EIF4G2, SRRM2, APLP2, EDEM3, RPS2, PUM1, SYT12, RBM25, RABGAP1L, RABGAP1,
MEPCE, GNPTAB, TFRC, NCOR2, CLSTN1, PANK3, MBD4, USP34, DNM1L, PAFAH1B1, ASAP2, NAALADL2, DDHD1, SSR4, MTDH, RPL34, GNB2, RETREG3, XKR6, SON, USP15, ASCC3, NHSL1, POU2F1, SCCPDH,
EIF5B, HELLS, GNGT1, DCDC2, VPS13C, ITPK1, HDAC8, ERBB4, ARFGEF1, PHC3, KDM4B, QRICH1, SMC5, GLG1, SERPINA3, NEDD8, RPRD1A, AK1, RBM15, FNBP4, PFDN4, VIRMA, FUS, PTTG1IP, ARHGAP21,
LRBA, GPD1L, CANX, ELP2, FAF2, PPP6R2, LAPTM4B, ACIN1, AVL9, XBP1, TNPO3, ARPC2, JMJD1C, CHCHD3, CCNT1, TRIP11, MAVS, NPEPPS, ESR1, RPL15, RNASE12, UBE2D2, ZMYM2, PTPRF, GXYLT1,
EHMT1, WDR26, GTF3A, NUP107, SUZ12, ATXN2, SCARB1, SIPA1L2, KPNA1, CHTOP, NIBAN2, SERINC3, KYNU, PARD6B, PTPRG, SLC44A1, KCTD3, CDKAL1, AKAP13, SEMA3C, YEATS2, USP32, CELSR2, PDIA6, LUC7L,
R3HDM1, DCAF10, CXXC5, GANAB, ENOX2, PLEC, EXOC4, CACUL1, SLC4A7, KIDINS220, HCFC1, TTC17, TAC4, SYNE2, DMKN, DSPP, CNNM2, NINJ1, RPS12, SNX24, BRF1, NF1, MAP3K1, GPATCH2, CHPF,
PRRC2B, PTPRJ, RAP1B, AKAP1, TRIQK, TMED10, HEATR6, COMMD1, CALCR, MEF2A, SLC12A2, ZRANB1, TAOK1, BCL7A, ADGRG6, ZFC3H1, ACTR2, VPS9D1, DHTKD1, SPPL3, RUFY2, DTNA, ARID2, ATG5, HSP90B1,
ACBD6, NT5C3A, NUP210, TACC1, SAR1B, SACK1B, NSD1, RNF38, PPM1H, NFIB, CHD4, CTNND2, MACROD2, IDE, PATJ, ACAP2, ZNF675, TBL1XR1, ZNF518A, GMDS, RPS16, ARID1B, ZNF217, ARID1A, APP,
BRCA2, SPTSSB, TXNDC16, SHANK2, AGR2, COP1, ITGB5, TRIM33, OSBPL10, NXNL2, WDR41, GOLM2, COA1, BCL2, MTPN, GPBP1L1, CRYBG1, PCDH9, BRWD1, ZFR, CDV3, EMP2, RSF1, PTPRK, NECAB1,
NRF1, ZNF91, ZNF43, TOB1, NPAS3, MYBL1, HIP1, BRI3BP, COX6C, ABCA12, CRACDL, CAMSAP1, LMBR1, OSBPL8, ABAT, SLC7A2, SP3, FOCAD, LPCAT3, RAB31, RPN2, SIPA1L3, ATOSA, KTN1, BCL2L1,
SPTAN1, PKIB, PTGES2, MLPH, MYO10, HSPA5, ZFP36L2, GLRA3, RERE, SAMD12, TMEM245, GPR137C, DENND1B, ZCCHC8, ZNF609, ACLY, SDK1, KDM5A, LSM14A, CADM1, XPO1, ZMYND8, DPP7, PIAS2, INHBA,
PICALM, NCAPG2, PREX1, ILRUN, TNRC18, DNM2, STC2, SEL1L, PBRM1, COL12A1, WWOX, PTPN13, SLC39A6, BABAM2, COL4A5, ZNF644, APMAP, LRSAM1, PSMD7, CRKL, TTF1

Down-regulated or lower (500):
ACACA, ACSL3, ACTN4, ADI1, AFAP1, AGFG1, AHCYL1, ANKFY1, ANKRD11, ANKRD23, AP1G1, APOD, APPBP2, APRT, AREG, ARFIP1, ARHGAP18, ARHGEF11, ARIH1, ARL8B, ARNT2, ASH1L, ASTN2, ASXL2, ATP2A3,
ATP2B4, ATP5F1B, ATP5F1C, ATP5MJ, ATP9A, ATRNL1, ATRX, AUTS2, B4GALT1, BCLAF1, BDP1, BNIP3L, BRD4, BTBD9, BTRC, BZW2, CA8, CAB39, CALCOCO2, CAMK2G, CAMKMT, CAP1, CAPNS1, CAPZA1, CARMIL1,
CAV1, CBFB, CBL, CCDC125, CCDC170, CCND1, CCSER1, CCT3, CCT7, CD59, CD81, CD9, CDC37, CDYL, CDYL2, CEMIP2, CENPP, CGN, CHD6, CLASP1, CLIC4, CLSTN2, CNNM4, COPA, COPB2,
COPE, COPS6, CORO1B, COX5A, CPA6, CPSF6, CRADD, CRIP2, CRTC3, CSDE1, CSNK1A1, CSRP1, CTNNA1, CTTNBP2NL, CUL3, CWF19L1, DAPK3, DARS1, DARS2, DCXR, DDTL, DDX42, DDX49, DDX6, DHX40,
DIAPH3, DIP2A, DLC1, DNAAF9, DNAJB1, DNAJB6, DOP1B, DPY19L3, DPY19L4, DRC4, DSCAM, DSTN, ECD, ECE1, EEF1A2, EEIG1, EHD1, EIF2AK2, EIF2S1, EIF3G, EIF3I, ELOF1, EML1, ENO1, ENTPD5,
EPB41L5, EPHA6, ETFA, EXT1, EZR, FAM120B, FAM168A, FAM174B, FANCA, FBP1, FBXL20, FBXO33, FBXO34, FBXO42, FGD4, FGF13, FLNA, FLNB, FNBP1, FZR1, GALNT6, GAPDH, GATAD2A, GFRA1, GNA14,
GNAQ, GNAS, GPATCH8, GRAMD1A, GRB2, GREB1L, GRHL2, GTF2F1, H1-10, HACL2, HAX1, HDLBP, HELZ2, HERC6, HIF1A, HIPK1, HLTF, HMGB1, HNRNPA2B1, HNRNPC, HNRNPH1, HNRNPK, HNRNPR, HNRNPU, HOOK3,
HS3ST3A1, HSDL2, HSPA8, HSPB1, IDI1, IER2, IFI27, IFI6, IGF1R, IGFBP5, IGSF3, ILF2, INO80, INO80D, INSR, IQANK1, IRS1, ISG15, ITGAV, ITGB1, ITPKC, JADE2, JARID2, JUP, KAT2B,
KDM2A, KDM5B, KDM7A, KIAA0232, KIF23, KIF4A, KLF3, KRT18, KRT19, KRT8, LAMTOR4, LARGE1, LDLR, LDLRAD4, LHFPL2, LIMS1, LMNA, LMNB1, LOC112694756, LYPD6B, MACF1, MAGED2, MAGI3, MAN1A1, MAP2K4,
MAP3K14, MARCKSL1, MAST4, MB21D2, MBD5, MBNL1, MBNL2, MBTD1, MECOM, MED13L, METTL15, METTL2A, MGAT4A, MICU2, MIDEAS, MON2, MPP7, MRI1, MROH1, MRTFA, MSH3, MTOR, MUC16, MXD1, MYADM,
MYCBP2, MYH9, MYO16, MYO1E, MYO5A, MYO5C, MYOF, MZT2A, NAV1, NBPF15, NCOA3, NCOR1, NDFIP1, NEDD9, NGLY1, NHLRC3, NPC1, NPLOC4, NR2F2, NR4A1, NSD2, NSD3, NSMAF, NSMCE2, NTMT1,
NUDC, NUDCD1, ODR4, OGA, OGFR, ORAI2, ORC5, P4HA1, P4HB, PABPC4, PACS1, PALLD, PAPSS2, PARD3, PARP9, PAWR, PBX3, PCBD2, PDE7A, PDSS2, PDXDC1, PER2, PFKFB3, PHF21A, PI4KA,
PIEZO1, PIGB, PITPNB, PKM, PLCB1, PMEPA1, POLR2A, POTEF, PPA2, PPDPF, PPIP5K2, PPM1B, PPM1D, PPM1K, PPP1R12B, PPP3CA, PPP4R1, PRC1, PRKAG1, PRKAR2A, PROSER2, PSEN1, PSMA7, PSMD6, PSME2,
PSPC1, PTGES3, R3HDM2, RAB10, RAB11FIP3, RAB3GAP1, RAD21, RAD51B, RALGDS, RALY, RARS1, RBMX, RBPJ, RC3H2, RCOR1, RGS12, RHOA, RNF115, RNF216, RORA, RPL23A, RPL28, RPL29, RPL35, RPL35A,
RPLP0, RPLP1, RPS19, RPS29, RPS5, RPS6KA5, RPS6KB1, RPS8, RRP36, RTF1, RTF2, RTN4RL1, RUFY1, RYBP, SARS2, SCAF11, SDC4, SDF4, SEC11A, SEC31A, SELENOI, SEPTIN7, SERGEF, SERINC5, SETX,
SF3B1, SH3BP5, SIAH2, SIDT1, SKA2, SLC24A3, SLC25A1, SLC35D4, SLC35E1, SLC39A11, SLC44A2, SLTM, SLX4IP, SMAD3, SMARCA5, SMARCD2, SMIM44, SMURF2, SNRPB, SNU13, SNX2, SOAT1, SOS1, SPATA7, SPIRE1,
SPOP, SPPL2A, SPTLC1, SPTLC2, ST3GAL1, STAT1, STAT6, STAU2, STX16, STX5, STXBP5, SUCO, SUGP2, SUPT16H, SYNJ2BP, SYTL2, TAF12, TAF3, TAF7, TANC2, TAOK3, TATDN1, TBC1D2B, TBC1D5, TBC1D9,
TFDP2, THOC2, TIMP3, TLE1, TLK1, TMCC1, TMEM131, TMEM132A, TMEM164, TMEM165, TMEM178B, TMEM44, TMF1, TMSB10, TNFRSF10B, TNPO2, TNRC6B, TNRC6C, TOM1L2, TP53BP2, TPM3, TPM4, TPX2, TRA2A, TRAPPC12,
TRERF1, TRIM37, TRIM56, TRIO, TSC22D1, TTC19, TTC7A, UACA, UBA1, UBA52, UBC, UBE2H, UBE4A, UBR5, UBXN2A, UGDH, USP43, USP47, USP9X, VCL, VCP, VGLL4, VKORC1L1, VMP1, VPS36,
VSIG10, VTI1A, VWA8, WAC, WARS1, WDFY3, WDR35, WDR47, WEE1, WIPF1, XRCC3, XRCC6, XYLT1, YLPM1, YWHAE, YWHAZ, ZBTB7A, ZC3H14, ZC3HAV1, ZDHHC20, ZMYND11, ZNF292, ZNF331, ZNF592, ZNF83
